BRD-A23955117
Homo sapiens, Harmonizome dataset LINCS L1000 CMAP Chemical Perturbation Consensus Signatures

Set type: small molecule perturbation
Association: gene-small molecule associations by differential expression of gene following small molecule perturbation
Measurement: gene expression by L1000 assay

Increased expression (204):
MSRA, ADGRA3, MTCH2, MIR124-1HG, TCF4, EPCAM, GRM1, ZER1, PLIN1, SERTAD3, CTDSP2, STK32B, COL4A6, CFD, DHDDS, HDDC2, SLC17A7, CCT6B, ALPG, CES1, CHRDL1, PRAME, GPN2, SKI, BUD23,
EHD1, SNF8, SLC29A1, AK4, QRSL1, DYNC1I1, RPAP2, TRIM44, MITF, CPT1A, LGMN, KIAA0319, PPP1R1A, MLXIP, PRSS21, DLL3, NQO1, CHCHD2, SLC5A2, ACKR1, KAT6A, ENTPD3, SCMH1, CA8, ICA1,
TMEM134, SV2B, PLTP, PSMB6, LIAS, PCDHGA9, ATP1B3, DCAF7, NADK, ADAT1, PPID, SRRM1, GORASP1, PFKFB3, WASF2, DPT, KLRC3, GSTO1, LINC01963, UBE2E3, DLX5, RAG1, FOLR2, NDUFB2-AS1, YBX1,
F3, BMP8A, CIDEC, PAX9, PDE2A, DEF8, USP2, HPS4, DENND2D, KIF5C, BPI, RASA4, NEIL1, PDLIM1, NOS1AP, DPP3, EEF1AKMT3, TPD52L1, ANXA11, ASPH, RALYL, LRP8, IFT22, GSTM3, GCHFR,
FUT9, MAGEC1, LTF, PGD, MYO5C, CSN1S1, CKMT2, PSMB1, ZBTB16, RNF141, CISD1, DEFA4, PAK6, CAPN3, COL4A5, ACOT13, ELSPBP1, GFOD3P, SRF, MYC, DAAM2, G0S2, DGUOK, ACSM3, NUDC,
MYH11, DPP8, FGF9, ALB, CEACAM8, MAD2L1BP, MAGEA3, AP3S2, CRISP3, TCF25, ZNF778, GIMAP5, PORCN, SQOR, KRT5, KDSR, TSPAN14, GPR137, GGA2, BCORL1, MAPT, TNPO3, ELP3, GRB14, MKS1,
FCMR, DPEP1, SLC15A2, NDUFV2, CALU, RRAGA, DUSP9, NFYC, SEC13, OR1F2P, LAPTM4B, SEC24B, FHL3, CRTAM, TMEM151B, EML3, B4GALNT1, ARL4A, SETBP1, HSPB7, BAHD1, ADIPOQ, TMC5, DHPS, NDRG2,
CACYBP, PPIH, FAM149A, MPO, ARPC5, APOH, CDA, PTPN18, RFX3, PLCB2, STAT3, C11orf24, SERPINB5, EDN2, PLPPR1, PGAP6, CRISP1, PPFIA2, R3HDM2, AHCYL1, LITAF, CNKSR1, YWHAB, IFNB1, PYGO1,
STX4, IPCEF1, EREG, CEBPD

Decreased expression (232):
PANX1, IFI44, DPP4, MX2, SORL1, DDX60, XAF1, AMACR, MTRR, PGF, IFIT1, ACSS3, OAS3, OAS1, MX1, ADGRL2, DCHS1, ITPR2, GNPAT, LIPG, TRPC6, RGS5, SKP2, ST6GALNAC5, GSTA4,
C2CD5, KIF20A, TIMM44, ACSM1, IFI44L, GDAP1, UGT2A3, BIRC2, NT5M, NRIP1, USP18, GGPS1, IFITM3, RTP4, CDH6, PEX5, NR2C1, PTPRG, CSF1R, CCNA1, IFI6, LAMP3, CELF2, CLEC1A, XPO4,
FKTN, ACYP1, FRMPD1, MICU2, RHBG, ATP11A, CD93, TASOR, CCDC47, EIF4G2, DAG1, GPER1, NEFM, CORO1A, EYA4, TH, LOC730101, PCDHGC3, OAS2, SAP30L, RET, CHRNA1, CCDC198, PFDN6, LAMP2,
RORA, PLEKHA5, IFI27, PRPH, TBC1D8B, TOX, NUDT15, TBXT, IL37, ENDOD1, IL36G, ARHGDIB, COL21A1, SERPINB9, IFITM2, PDGFD, ITSN2, P4HTM, TMEM140, ZFAND3, IRF9, PHF11, CSH1, CDC23, SLC27A6,
TRIM22, MPZ, PTTG1IP, CAMLG, FAM110B, EPHX3, LUC7L3, FAF2, PCSK2, PLAG1, SLC17A3, ARID4B, FNDC3A, CRNKL1, TCHH, PSORS1C2, ERCC6L, TNFSF4, NDRG4, ANGEL2, PNMA2, MYH8, GM2A, SKIC3, SLC18A1,
BMP2, HTR3A, SLC6A12, MAB21L2, ICE1, RXRG, CYSLTR2, SLC6A14, LGALS3BP, CYP11A1, H2AP, KLF13, PTEN, MMRN1, MED13, RCBTB2, ST6GALNAC2, H2BC14, PPFIBP1, VAMP5, C1orf105, EPB41L3, FLRT3, XYLT1, CDSN,
RBPMS, CCDC28B, PPEF1, POSTN, KLK7, FAM30A, TOR1A, LCE2B, C5orf15, KLHL4, CDH5, SPON2, OTC, DSC1, OGT, C1QTNF3, DDX49, SKP1, INTS13, IL15, IFIT3, CIT, CCL11, IL33R, ERAP1,
CDKN2A, KCTD12, FBXO21, ZNF34, MBNL2, IRX5, TNFRSF10B, VGLL4, TCP10L, MINDY1, OLFML2A, COL1A2, ALOX15B, CXCL10, TNNT2, PPP2R2B, CEP70, PCSK1, NRCAM, ZFR, SRPX2, ACVRL1, KRT2, GPR4, SERPINB7,
CHRNA9, GTF2F2, RTN2, ADAR, FBXO3, SMPDL3A, P3H1, CMAHP, KCNK12, FZD4, CYP19A1, BPY2, NPTX2, PAPSS2, GNRH1, AVL9, FSTL1, KDR, DOK5, ACADL, PSPC1, GCM1, CALY, SCN10A, CYP7A1,
TOGARAM1, LAT2, MICALL2, SLC17A1, FUT8, RBM39, PAIP1
